Gene set: 6603-0104
Species: Homo sapiens
Database: Harmonizome dataset DeepCoverMOA Drug Mechanisms of Action
Link: https://pubchem.ncbi.nlm.nih.gov/compound/3157314
Set type: drug perturbation
Association: gene-small molecule associations by differential expression of gene following small molecule perturbation
Measurement: protein expression by mass spectrometry

High expression (98):
CELSR3, ZG16B, KIZ, MCOLN2, CYP1A1, CCDC112, ALPK1, MSH5, TIGD5, HAL, ZNF814, LINS1, TET3, ARL4A, SFR1, HMGN3, SOX12, PROSER3, METTL6, GTF2A1, ERBB3, FBXO44, GNB5, IL6ST, FAM89A,
EGR1, TANC2, FCHSD1, DERPC, HAUS7, ZNF600, SMO, LRFN1, KCTD12, KANK3, KRT222, B2M, ELFN1, S100A2, MPHOSPH9, GMCL2, PHETA1, DCHS1, IFFO2, UBXN2A, FAM234A, SLC37A1, DEPDC7, NEU3, WDR5B,
SLC38A9, SLC6A9, H3C1, B3GALNT1, DEAF1, TCTN2, ZRANB1, DIXDC1, PARP8, SH3BGRL2, CMC4, CDC42SE2, PLD6, GRK3, TULP4, NTSR1, COA5, BAIAP2, B4GALT2, LCORL, IER3IP1, SLX4IP, KLHDC8B, SDHAF3, ZNF511,
ZNF324, RNFT2, CRELD1, HLA-F, EIF5A2, ELL3, PES1, RNF166, AUNIP, ZNF35, ZNF697, PLA2G12A, CR2, HSF2, ISYNA1, DNAJC6, TNFSF9, RCAN1, DUOX1, AP1AR, SPATA20, PRKCH, GPATCH4

Low expression (99):
MISP3, C7, AFAP1L1, PLEKHA3, CCDC158, PDE2A, MYH13, METTL22, ENOX2, DNAJB9, SRSF8, RIOX1, CSGALNACT2, NMU, GUCD1, LIME1, LDHD, TMEM41B, ANTXR2, ACTN4, TNS2, ANKRD2, TMC6, ZNF2, PCSK9,
TSKU, SCRN3, ARHGEF40, PRMT2, ADGRL1, BACH2, PHAF1, MAP3K1, RBP7, SASH1, SUCO, GGACT, TSR2, PAH, ZNF653, AMOT, ZFYVE28, TPM4, ADPRH, ARSD, TSPAN15, CCT6B, PML, KLK6, NHSL1,
PKM, ATP6V0C, EEIG1, TFR2, HSP90AA4P, EPHA4, SP100, ANKRD10, PKHD1L1, SLC25A44, RPP21, ALKBH6, LRP10, SLC27A3, ZNF544, FSTL1, TANK, PEX26, HIVEP2, TYSND1, IP6K2, HOMEZ, CETN1, JPT1, ABHD4,
PLA2G6, SCD, CAV2, FRMPD3, TMEM51, REV3L, TFAP2E, ZC3H6, ZC3H12A, GFOD1, NFYB, TMEM39A, MYO3A, FBXL2, CD58, CIC, MFSD8, BRWD3, DGCR2, HDAC11, CAPZB, DMTF1, ETS2, ABCA12
